Gene list: LJP006 HA1E 24H-ZSTK-474-10
Species: Homo sapiens
Database: Enrichr library LINCS L1000 Chem Pert
Set type: genes differentially expressed after treatment with a drug or compound
Resource: https://clue.io/

Up-regulated or higher (113):
- A2M (alpha-2-macroglobulin)
- ABCA1 (ATP binding cassette subfamily A member 1)
- ACTA2 (actin alpha 2, smooth muscle)
- ADGRG6 (adhesion G protein-coupled receptor G6)
- ANGPTL2 (angiopoietin like 2)
- ANKRD36B (ankyrin repeat domain 36B)
- ANXA1 (annexin A1)
- ARL4C (ARF like GTPase 4C)
- ATP9A (ATPase phospholipid transporting 9A)
- BGN (biglycan)
- CAMLG (calcium modulating ligand)
- CASP10 (caspase 10)
- CD55 (CD55 molecule (Cromer blood group))
- CDKN1B (cyclin dependent kinase inhibitor 1B)
- CEBPD (CCAAT enhancer binding protein delta)
- CHI3L1 (chitinase 3 like 1)
- CLEC2B (C-type lectin domain family 2 member B)
- CPS1 (carbamoyl-phosphate synthase 1)
- CSNK2A2 (casein kinase 2 alpha 2)
- CTDSP2 (CTD small phosphatase 2)
- CTSK (cathepsin K)
- CXADR (CXADR cell adhesion molecule)
- CYP27A1 (cytochrome P450 family 27 subfamily A member 1)
- DDX3Y (DEAD-box helicase 3 Y-linked)
- DKK3 (dickkopf Wnt signaling pathway inhibitor 3)
- DUSP4 (dual specificity phosphatase 4)
- DUSP6 (dual specificity phosphatase 6)
- EIF3F (eukaryotic translation initiation factor 3 subunit F)
- EIF3L (eukaryotic translation initiation factor 3 subunit L)
- EIF4B (eukaryotic translation initiation factor 4B)
- ETHE1 (ETHE1 persulfide dioxygenase)
- EZH1 (enhancer of zeste 1 polycomb repressive complex 2 subunit)
- FGR (FGR proto-oncogene, Src family tyrosine kinase)
- FOXN3 (forkhead box N3)
- FOXO4 (forkhead box O4)
- GATA3 (GATA binding protein 3)
- GBP2 (guanylate binding protein 2)
- GPNMB (glycoprotein nmb)
- GPR37 (G protein-coupled receptor 37)
- GPX4 (glutathione peroxidase 4)
- GREM1 (gremlin 1, DAN family BMP antagonist)
- GSDMB (gasdermin B)
- GSN (gelsolin)
- H1-10 (H1.10 linker histone)
- H2AC25 (H2A clustered histone 25)
- HAUS4 (HAUS augmin like complex subunit 4)
- HBP1 (HMG-box transcription factor 1)
- HMGA1 (high mobility group AT-hook 1)
- HSD17B11 (hydroxysteroid 17-beta dehydrogenase 11)
- HSD17B2 (hydroxysteroid 17-beta dehydrogenase 2)
- IER5 (immediate early response 5)
- IFI16 (interferon gamma inducible protein 16)
- IFITM1 (interferon induced transmembrane protein 1)
- IGBP1 (immunoglobulin binding protein 1)
- IRS1 (insulin receptor substrate 1)
- IRS2 (insulin receptor substrate 2)
- KDM5D (lysine demethylase 5D)
- KLF13 (KLF transcription factor 13)
- KLHDC2 (kelch domain containing 2)
- KLHL24 (kelch like family member 24)
- LETMD1 (LETM1 domain containing 1)
- LOC100272216
- LPAR6 (lysophosphatidic acid receptor 6)
- LTA4H (leukotriene A4 hydrolase)
- MAFF (MAF bZIP transcription factor F)
- MAP2K5 (mitogen-activated protein kinase kinase 5)
- MFAP2 (microfibril associated protein 2)
- MMP2 (matrix metallopeptidase 2)
- MMP7 (matrix metallopeptidase 7)
- MPDZ (multiple PDZ domain crumbs cell polarity complex component)
- N4BP2L1 (NEDD4 binding protein 2 like 1)
- NOP53 (NOP53 ribosome biogenesis factor)
- NOTCH1 (notch receptor 1)
- OXA1L (OXA1L mitochondrial inner membrane insertase)
- PGLS (6-phosphogluconolactonase)
- PHIP (PHIP subunit of CUL4-Ring ligase complex)
- PPARD (peroxisome proliferator activated receptor delta)
- PROM1 (prominin 1)
- PTEN (phosphatase and tensin homolog)
- PXDN (peroxidasin)
- QARS
- RAPGEF2 (Rap guanine nucleotide exchange factor 2)
- RGCC (regulator of cell cycle)
- RGS5 (regulator of G protein signaling 5)
- RPL28 (ribosomal protein L28)
- RPL36 (ribosomal protein L36)
- RPS6KA5 (ribosomal protein S6 kinase A5)
- SAT1 (spermidine/spermine N1-acetyltransferase 1)
- SLC25A6 (solute carrier family 25 member 6)
- SLC35E2B (solute carrier family 35 member E2B)
- SNHG32 (small nucleolar RNA host gene 32)
- SOX4 (SRY-box transcription factor 4)
- SPRY1 (sprouty RTK signaling antagonist 1)
- SPSB3 (splA/ryanodine receptor domain and SOCS box containing 3)
- STON1 (stonin 1)
- SULF1 (sulfatase 1)
- SYNE2 (spectrin repeat containing nuclear envelope protein 2)
- TCEA2 (transcription elongation factor A2)
- TCF7L2 (transcription factor 7 like 2)
- TCN1 (transcobalamin 1)
- TIAM1 (TIAM Rac1 associated GEF 1)
- TMEM140 (transmembrane protein 140)
- TMSB15A (thymosin beta 15A)
- TNFSF10 (TNF superfamily member 10)
- TRAPPC6A (trafficking protein particle complex subunit 6A)
- TXNIP (thioredoxin interacting protein)
- VAT1 (vesicle amine transport 1)
- VCAN (versican)
- VNN1 (vanin 1)
- WDR13 (WD repeat domain 13)
- WDR19 (WD repeat domain 19)
- YPEL1 (yippee like 1)
- ZBTB20 (zinc finger and BTB domain containing 20)

Down-regulated or lower (150):
ACSL3 ADGRG1 ADI1 AK1 AK4 ALDOC AOC1 ARF4 ASNS ATP1B3 AUTS2 BAG2 BCAT1 BHLHE40 BNIP3 CA12 CALB1 CALU CCDC47 CCL2 CCL20 CDH2 CHORDC1 CLIC3 CLU
COBLL1 CTSC CTSZ CXCL1 CYCS CYP51A1 DBI DDIT4 DHCR24 DHCR7 DHRS2 EAF2 EGF EIF5A ELL2 EMP3 ENO1 FADS2 FAM162A FKBP11 FKBP14 FOLR1 GALNT2 GARS1 GLIPR1
GPI GSTM3 GYS1 HIGD1A HMGCR HMGCS1 HSPA5 HSPB8 ICAM1 IDI1 IGFBP3 IGFBP5 IGL IL7R INSIG1 IRF4 ITPR1 JCHAIN KDELR2 KDELR3 KPNA2 KRT10 KRT13 KRT4 LDLR
LGMN LOX LRRC59 MAGEA3 MAGEA6 MAK16 MAL MALL MAN1A1 ME1 MIR22HG MLLT11 MSMO1 NAT1 NME1 ODC1 P4HA1 P4HA2 PCOLCE2 PDIA6 PEG10 PGK1 PGM1 PHGDH PHLDA2
PKM PLOD2 PNO1 PNP PPP1R3C PRMT1 PRPF4 PSAT1 PSMD12 PSMD14 PSPH PTGDS PYCR1 QPRT RCAN1 RDH11 RHCG RIOX2 ROBO1 RRS1 RSU1 S100A2 SCARB1 SCD SELENOT
SLC2A1 SLC2A6 SLC7A5 SORD SPAG4 SQLE SRPRB SSR1 TARP TARS1 TCL1A TFB2M TFRC TIMM17A TMED9 TNC TSLIG3A TSPAN13 TUBB6 UCHL1 UCHL3 UXS1 XBP1 YARS1 ZMPSTE24
